BRD-K08109215_I-BET_PC3_24_h_1.11_um
Homo sapiens, Harmonizome dataset LINCS L1000 CMAP Signatures of Differentially Expressed Genes for Small Molecules

Set type: small molecule perturbation
Association: gene-small molecule associations by differential expression of gene following small molecule perturbation
Measurement: gene expression by L1000 assay

Increased expression (62):
- 1060P11.3
- ACOT7 (acyl-CoA thioesterase 7)
- ASMTL (acetylserotonin O-methyltransferase like)
- ATF3 (activating transcription factor 3)
- BANK1 (B cell scaffold protein with ankyrin repeats 1)
- CALM1 (calmodulin 1)
- CCDC85B (coiled-coil domain containing 85B)
- CCDC92 (coiled-coil domain containing 92)
- CCN1 (cellular communication network factor 1)
- CCN2 (cellular communication network factor 2)
- CD24 (CD24 molecule)
- CDKN1A (cyclin dependent kinase inhibitor 1A)
- CIRBP (cold inducible RNA binding protein)
- CLCN3 (Cl-/H+ antiporter 3)
- CRISPLD2 (cysteine rich secretory protein LCCL domain containing 2)
- CXCL13 (C-X-C motif chemokine ligand 13)
- DDAH1 (dimethylarginine dimethylaminohydrolase 1)
- DKK3 (dickkopf Wnt signaling pathway inhibitor 3)
- DUSP6 (dual specificity phosphatase 6)
- FTH1 (ferritin heavy chain 1)
- GABRP (gamma-aminobutyric acid type A receptor subunit pi)
- GRN (granulin precursor)
- H2AC6 (H2A clustered histone 6)
- H2BC21 (H2B clustered histone 21)
- H2BC4 (H2B clustered histone 4)
- H2BC5 (H2B clustered histone 5)
- IGHM (immunoglobulin heavy constant mu)
- JUND (JunD proto-oncogene, AP-1 transcription factor subunit)
- KLF10 (KLF transcription factor 10)
- LEFTY1 (left-right determination factor 1)
- MALT1 (MALT1 paracaspase)
- MAPRE2 (microtubule associated protein RP/EB family member 2)
- MIR22HG (MIR22 host gene)
- MME (membrane metalloendopeptidase)
- MMP1 (matrix metallopeptidase 1)
- MOAP1 (modulator of apoptosis 1)
- MXRA7 (matrix remodeling associated 7)
- NDNF (neuron derived neurotrophic factor)
- NEBL (nebulette)
- NFATC3 (nuclear factor of activated T cells 3)
- NR4A1 (nuclear receptor subfamily 4 group A member 1)
- NR4A3 (nuclear receptor subfamily 4 group A member 3)
- PCDH9 (protocadherin 9)
- PPA1 (inorganic pyrophosphatase 1)
- PRKAR2B (protein kinase cAMP-dependent type II regulatory subunit beta)
- PTCH1 (patched 1)
- RAPGEF2 (Rap guanine nucleotide exchange factor 2)
- RELB (RELB proto-oncogene, NF-kB subunit)
- RGS2 (regulator of G protein signaling 2)
- S100P (S100 calcium binding protein P)
- SERPINB1 (serpin family B member 1)
- SIK1 (salt inducible kinase 1)
- SPIB (Spi-B transcription factor)
- STUB1 (STIP1 homology and U-box containing protein 1)
- STXBP1 (syntaxin binding protein 1)
- TOB2 (transducer of ERBB2, 2)
- TPD52 (tumor protein D52)
- TPST2 (tyrosylprotein sulfotransferase 2)
- TRIM2 (tripartite motif containing 2)
- TSPAN13 (tetraspanin 13)
- TUBB2A (tubulin beta 2A class IIa)
- TUFT1 (tuftelin 1)

Decreased expression (74):
- IFI44 (interferon induced protein 44)
- LIPA (lipase A, lysosomal acid type)
- LOX (lysyl oxidase)
- BID (BH3 interacting domain death agonist)
- NUP62 (nucleoporin 62)
- RAB25 (RAB25, member RAS oncogene family)
- IGFBP5 (insulin like growth factor binding protein 5)
- TNFAIP6 (TNF alpha induced protein 6)
- PTGIS (prostaglandin I2 synthase)
- CA12 (carbonic anhydrase 12)
- JADE2 (jade family PHD finger 2)
- S100A4 (S100 calcium binding protein A4)
- ENPEP (glutamyl aminopeptidase)
- IGFBP3 (insulin like growth factor binding protein 3)
- LMO2 (LIM domain only 2)
- IFRD2 (interferon related developmental regulator 2)
- IFIT1 (interferon induced protein with tetratricopeptide repeats 1)
- RAD23B (RAD23 nucleotide excision repair protein B)
- IL1B (interleukin 1 beta)
- TNFRSF1A (TNF receptor superfamily member 1A)
- TPI1 (triosephosphate isomerase 1)
- CX3CR1 (C-X3-C motif chemokine receptor 1)
- ALDH1A2 (aldehyde dehydrogenase 1 family member A2)
- PDZK1 (PDZ domain containing 1)
- EMX2 (empty spiracles homeobox 2)
- BCHE (butyrylcholinesterase)
- AKR1C3 (aldo-keto reductase family 1 member C3)
- DEFB1 (defensin beta 1)
- IFI16 (interferon gamma inducible protein 16)
- KYNU (kynureninase)
- KRT18 (keratin 18)
- MRPL58 (mitochondrial ribosomal protein L58)
- APOA1 (apolipoprotein A1)
- THBS2 (thrombospondin 2)
- C3 (complement C3)
- ARHGDIB (Rho GDP dissociation inhibitor beta)
- MAPK13 (mitogen-activated protein kinase 13)
- HMGA2 (high mobility group AT-hook 2)
- APOA2 (apolipoprotein A2)
- STEAP1 (STEAP family member 1)
- CFI (complement factor I)
- NIBAN1 (niban apoptosis regulator 1)
- ICAM3 (intercellular adhesion molecule 3)
- COPS7A (COP9 signalosome subunit 7A)
- AGT (angiotensinogen)
- SMARCC1 (SWI/SNF related BAF chromatin remodeling complex subunit C1)
- GOLGA8A (golgin A8 family member A)
- NUP85 (nucleoporin 85)
- APOC2 (apolipoprotein C2)
- PDGFD (platelet derived growth factor D)
- MGST2 (microsomal glutathione S-transferase 2)
- MAL (mal, T cell differentiation protein (MAL blood group))
- SERPINE2 (serpin family E member 2)
- HSPB1 (heat shock protein family B (small) member 1)
- DHRS3 (dehydrogenase/reductase 3)
- ANPEP (alanyl aminopeptidase, membrane)
- CILP (cartilage intermediate layer protein)
- PLOD2 (procollagen-lysine,2-oxoglutarate 5-dioxygenase 2)
- PLN (phospholamban)
- COL1A2 (collagen type I alpha 2 chain)
- POSTN (periostin)
- CXCL12 (C-X-C motif chemokine ligand 12)
- GATM (glycine amidinotransferase)
- CDC20 (cell division cycle 20)
- VCAN (versican)
- ALDH3A1 (aldehyde dehydrogenase 3 family member A1)
- CDH6 (cadherin 6)
- PRKCD (protein kinase C delta)
- CD200 (CD200 molecule)
- DHRS7 (dehydrogenase/reductase 7)
- CD99 (CD99 molecule (Xg blood group))
- SPON1 (spondin 1)
- MLLT11 (MLLT11 transcription factor 7 cofactor)
- APOB (apolipoprotein B)
